BRD-K62717630
Homo sapiens, Harmonizome dataset LINCS L1000 CMAP Chemical Perturbation Consensus Signatures

Set type: small molecule perturbation
Association: gene-small molecule associations by differential expression of gene following small molecule perturbation
Measurement: gene expression by L1000 assay

Increased expression (56):
CDC42, PTK2, HSD17B10, TRPV1, CSAD, GLI3, PPIEL, IFITM2, HTN1, ZFYVE9, RPL8, IFITM3, MRPS2, CDC42SE1, MAP4K4, GAS1, NQO2, TBC1D31, SNHG20, FAM114A2, RACK1, HNRNPA0, AGO2, EDF1, FBXW11,
BPHL, NDUFAF1, GLYR1, APBB2, RHOBTB1, ALDH6A1, RBM4, VAMP2, CHMP4A, CD83, CCT2, DENND5A, PLPBP, PHACTR4, LZTR1, COL3A1, IFITM1, ARNT, ATM, HIBCH, IRGQ, BMP1, DAZAP1, ANO2, RALB,
PKNOX2, ZNF44, GOLGA3, ADARB1, TST, HTN3

Decreased expression (45):
- TIMM9 (translocase of inner mitochondrial membrane 9)
- COPB2 (coat protein complex I subunit beta 2)
- MEF2C (myocyte enhancer factor 2C)
- FIS1 (fission, mitochondrial 1)
- LMO3 (LIM domain only 3)
- GFI1 (growth factor independent 1 transcriptional repressor)
- PFKFB4 (6-phosphofructo-2-kinase/fructose-2,6-biphosphatase 4)
- SLC18A1 (solute carrier family 18 member A1)
- TEX10 (testis expressed 10)
- EOLA2 (endothelium and lymphocyte associated ASCH domain 2)
- EOLA1 (endothelium and lymphocyte associated ASCH domain 1)
- LRPPRC (leucine rich pentatricopeptide repeat containing)
- AGBL5 (AGBL carboxypeptidase 5)
- DOP1A (DOP1 leucine zipper like protein A)
- METTL13 (methyltransferase 13, eEF1A N-terminus and K55)
- DUSP3 (dual specificity phosphatase 3)
- TIAL1 (TIA1 cytotoxic granule associated RNA binding protein like 1)
- CRMP1 (collapsin response mediator protein 1)
- NPY1R (neuropeptide Y receptor Y1)
- SINHCAF (SIN3-HDAC complex associated factor)
- GALNT8 (polypeptide N-acetylgalactosaminyltransferase 8)
- CRYBA2 (crystallin beta A2)
- CHST12 (carbohydrate sulfotransferase 12)
- TSEN34 (tRNA splicing endonuclease subunit 34)
- ENOSF1 (enolase superfamily member 1)
- PRPF40A (pre-mRNA processing factor 40A)
- CUL1 (cullin 1)
- LRIF1 (ligand dependent nuclear receptor interacting factor 1)
- AKT1 (AKT serine/threonine kinase 1)
- SCAND1 (SCAN domain containing 1)
- UCP2 (uncoupling protein 2)
- AP5M1 (adaptor related protein complex 5 subunit mu 1)
- PAM (peptidylglycine alpha-amidating monooxygenase)
- CD180 (CD180 molecule)
- RAB40A (RAB40A, member RAS oncogene family)
- METAP1 (methionyl aminopeptidase 1)
- ADH5 (alcohol dehydrogenase 5 (class III), chi polypeptide)
- HAND2 (heart and neural crest derivatives expressed 2)
- NRCAM (neuronal cell adhesion molecule)
- GSN (gelsolin)
- DCLRE1A (DNA cross-link repair 1A)
- B3GAT1 (beta-1,3-glucuronyltransferase 1)
- TMEM106B (transmembrane protein 106B)
- CPNE1 (copine 1)
- PIH1D1 (PIH1 domain containing 1)
